BRD-K56277358_MGCD-265_HEPG2_24_h_10_um
Homo sapiens, Harmonizome dataset LINCS L1000 CMAP Signatures of Differentially Expressed Genes for Small Molecules

Set type: small molecule perturbation
Association: gene-small molecule associations by differential expression of gene following small molecule perturbation
Measurement: gene expression by L1000 assay

Increased expression (54):
CTH, AQP3, CBS, TIMP1, CSGALNACT1, CHST15, JCHAIN, HDGFL3, SIRT3, C7, AKR1C2, ALDH2, ELOVL6, TM4SF1, DDIT4, FLRT2, SQSTM1, CTSS, GLS, IGHM, LDLR, HSPA12A, NIBAN1, PSAT1, ALDOC,
AKR1C1, SLC7A11, IFITM1, WIPI1, KRT5, GLRX, ME1, BDH1, SLC7A1, PAEP, NUPR1, BASP1, IL1R2, KRT6B, LRP10, TRAF5, MAN1A1, VNN1, GPX2, DSE, ARG2, 1060P11.3, AKR1B10, IGKC, NTS,
RDH11, NEFL, QPCT, ASAH1

Decreased expression (31):
ESPL1 H1-2 SCGB2A1 SRRM1 CXADR KIF20A RHOB RPA1 H2AX CDC20 HMGB2 BST2 CAV1 MGP NRCAM LMNB1 TACC3 PODXL LGR5 SCG2 EZH2 SRI PIK3R1 SLC15A2 CDK1
BIRC5 TMSB15A STMN1 CCNA2 GNAS PLK1
